Organism: Homo sapiens
Source: Enrichr library LINCS L1000 Chem Pert
Set type: genes differentially expressed after treatment with a drug or compound
Resource: https://clue.io/

Up-regulated or higher (38):
AASS, ADCK2, AMDHD2, APOE, ARL2BP, ATP2A3, ATP5MJ, C11orf71, C14orf93, C1QA, CACNA1I, CALM1, CALU, CAPRIN1, CCDC144A, CCL18, CCND2, CELF3, CFAP68, CLOCK, CLU, COPZ2, CPNE3, CXXC1, DDX19A,
ELAVL4, ENSA, GNAT1, GTF2E2, GUCY1B1, KLF3-AS1, MIA2, MLLT11, NPRL2, PLCB3, PRCP, PWP1, ZWILCH

Down-regulated or lower (19):
- ACOX1 (acyl-CoA oxidase 1)
- ANAPC5 (anaphase promoting complex subunit 5)
- APOOL (apolipoprotein O like)
- ATP2A3 (ATPase sarcoplasmic/endoplasmic reticulum Ca2+ transporting 3)
- ATXN2L (ataxin 2 like)
- B4GALNT1 (beta-1,4-N-acetyl-galactosaminyltransferase 1)
- BCAR3 (BCAR3 adaptor protein, NSP family member)
- C6orf62 (chromosome 6 open reading frame 62)
- CCNC (cyclin C)
- CYP2E1 (cytochrome P450 family 2 subfamily E member 1)
- DPT (dermatopontin)
- GOLPH3 (golgi phosphoprotein 3)
- IREB2 (iron responsive element binding protein 2)
- NALF2 (NALCN channel auxiliary factor 2)
- PCLAF (PCNA clamp associated factor)
- PGGT1B (protein geranylgeranyltransferase type I subunit beta)
- PRR5 (proline rich 5)
- SNHG20 (small nucleolar RNA host gene 20)
- ZNF10 (zinc finger protein 10)

Set: CPC006 VCAP 6H-rg 108-80.0
